# Melphalan-12 mg/kg in CMC-Rat-Spleen-3d

Organism: Rattus norvegicus
Source: Enrichr library DrugMatrix
Set type: genes differentially expressed in rat or human cells and tissues after a compound
Resource: https://ntp.niehs.nih.gov/drugmatrix/

Up-regulated or higher (305):
Dsp, Ptpn11, Rnf130, Hipk1, Rps19, Calm2, Chtopl1, Slc38a2, Ltbp4, Ppp1cc, Tubb5, Cblb, Ttyh3, Aldh3a2, Nfe2, Myh9, Cav1, LOC685548, Hprt1, Rbm39, Uba2, Ctss, Akt2, Npm1, Psma1,
Usp14, Timm23, Hmga2, Tcp11l2, Anp32e, Bnip3l, Trim5, Uqcrc2, Rpsa, Mapre1, Wbp2, Cdc25b, Tmed2, Ccn2, Hmgb2, Dstn, Dazap1, Ece1, Zfp36, Kel, Hck, Gadd45a, Psma2, H2az2, Atp5po,
Pnrc2, Tspan8, Swi5, LOC366772, Mki67, Slc40a1, Kcna2, Sptbn1, Npy, Srgn, Tacr1, Peli1, Anxa1, Rpl10, Lamp2, Hopx, Jchain, Mgp, Ewsr1, Copa, Sypl1, Vdac3, Ube2b, Tubb4b, Hnrnpf,
Cox5a, Rab11b, Csrp1, Txn1, Cdr2, Ucp2, Slc25a36, Nrep, Snx2, Mrpl53, Pgk1, Tmcc2, Dennd5a, Srsf5, Snx5, Atp5pb, Dnajc9, Tspan3, Cyp4b1, Mier1, Ifngr1, LOC498277, Ankrd13c, Gsta2, Vmp1,
Cdkn2c, Snrpel1, Ctsc, Rheb, Ddx6, Sparcl1, Top1, Popdc2, Ccni, Tmem100, Gclm, Hp1bp3, Sec11a, Tsc22d1, Sdhd, Pmp22, Clta, Bcas2, Zfp638, Gdi2, Uqcrh, Rnf10, Ranbp9, Rpl10a, Cstb,
Pnrc1, Memo1, Ypel4, Hemgn, Ccna2, Itgb1, Mpc1, Mpst, Pcbp1, Selenof, Slc4a1, Rhoa, Bcap31, Ets1, Arf5, Pcna, Xpo7, LOC120102456, Sod1, Hnrnpa1, Hmgn1, Tfrc, Prdx2, Rps7-ps20, Rps5,
Dusp7, Rps8, Ccdc47, Serpinb9, Snx3, Gypc, Postn, Lmcd1, Rraga, Ptprc, Rsad2, Ldhal1, Hsbp1, Col4a1, Acta2, Rad23b, Perp, Ndfip1, Ctla2a, Trak2, Marchf6, Cd36, LOC641523, C17h6orf62-ps1, Ran,
Kdelr2, Rbm3, Lbr, Cdc50a, Idh3g, Krt7, Fads1, Slc25a3, Rpl29, Selenop, Nudt4, Prdx1, Eln, Sub1, Atp1b3, Dock8, Emb, Cavin1, Sftpc, Mtmr2, Hspe1, Sdcbp, Pecr, Clcn1, Hspa5,
Ywhah, Pdia3, Resf1, Ppp2r1b, Uhrf2, Rapgef5, Rab5if, Arpc1b, Vps51, Btf3, Adora3, Cmpk1, Abcb10, Ybx1, Ca2, Gspt1, Dhrs11, Sec14l3, Fech, P4hb, Tppp3, Rps11, Cdc42, Cycs, Usp7,
Pttg1ip, Tagln, Pnpla2, Gclc, Defb4, Slc3a2, Tram1, Stmp1, Cp, Sftpd, Tpt1, RGD1564906, Tsc22d3, Mmp14, Plrg1, Ager, Minpp1, Rack1, Rb1, Alad, Gabarap, Cd48, RT1-Da, Btbd1, Ccl6,
Psma6, Pon2, Cpeb4, Ndel1, Alas2, Trir, H2ax, Ctbp1, Itgb2, Tmem14c, Urod, Dek, Rrm1, Rpl18, Nup153, Hmox1, Eef1g, Eef1e1, Eif2s2, Pabir1, Canx, Cd63, Degs1, Atp5f1c, Anxa5,
Hmgb1, Fhl1, Pilrb2l2, Prc1, Fam117a, Dnaja2, Akt1, Fkbp5, Lyz2, Tagln2, Nxt1, Nedd4l, Hmbs, Ybx3, Vcam1, Hnrnpk, Arf4, Tuba1b, Arl8b, Mrfap1, Cdh1, Cltc, Tpm4, Hk1, Gpx2,
Srsf11, Nedd4, Dynll1, Il2rg, Fth1

Down-regulated or lower (295):
Fbxw5, Rela, Msl2, Cavin3, Cbll1, Rpl23, Fcmr, Rarres2, Pgap2, Bcr, Cops4, Gpnmb, Mvd, Ubqln4, Mvk, Fmnl1, Hmgn3, Copz1, Cox19, Tnpo3, Psmb7, Med25, Spic, Rcor1, Csde1,
Cog2, Sert1, Ppp1r18, Anapc2, LOC682217, Zfp219, Lime1, Rnps1, Rbm10, Cox7a2l, Kmt2b, Tob2, Arap1, Dus1l, Ptprj, Atg101, Trim27, Capg, Prg2, Rnaset2, Actl6a, Cox14, Rassf5, Fgf9, Limd2,
Polr2i, Polr1h, Bri3, Prf1, Stk10, Myh11, Irf7, Msrb1, Cops9, Tbc1d2b, Pts, Syk, Ostf1, Tmem134, Cd37, Psmd13, Tcp1, Triobp, Ccdc22, Hbs1l, Tst, Unc93b1, Ehd2, Paqr6, Adnp,
Tmem256, Fcgrt, Samd9, Rpl21, Rnasel, Gtf3c2, Puf60, Rfc1, Dusp11, Cnp, Flna, Prr13, Arhgef18, Itm2c, Clk4, Cybc1, Rps15, Samm50, Map2k5, Cabin1, Nlgn2, Smad5, Pitpnb, Cggbp1, Dctpp1,
Rps3a, Dalrd3, Gpr21, Atp5mc3, Fcgr3a, Arrb2, Gadd45gip1, Tnip1, Dnpep, Chd3, Dhrs1, Tmem223, Mrpl28, Pmvk, Arhgef3, Ythdf1, S100a4, Atp6v0b, Use1, Psmc2, Gatad2b, Cisd1, Ptpn6, Pcolce, Rps6,
Isyna1, Arhgap45, C1qa, Ube2z, Psmb10, Pbx2, Dnase1l3, Cyb561a3, Ppp1ca, Lsp1, Pitpnm1, Ccdc12, Septin1, Lyar, Gda, Ubl4a, Cib1, C1qc, Ap2m1, Diaph1, Rabl6, Sars1, Zeb1, Rab29, Psmb3,
Tyrobp, Lcp1, Tmem50a, Adprs, Klc2, Gnb1, Ctdsp1, Cnot9, Rnpep, Clpp, Mbd3, Ndufs7, Tle5, Nsun2, Sirt7, Cope, Macroh2a1, Itpa, Arhgdib, Rab24, Prph, Ibsp, Pfdn1, Uqcc2, Nap1l4,
Utp3, Tpm2, Rps10, Rps20, Nedd8, Ubald1, Usp5, Atp13a1, Cdipt, Eva1b, Timm13, Sumo3, Ncoa1, Ndufb8, Naxe, Clic2, Arrdc1, Cd3d, Fcnb, Bloc1s2, Tarbp2, Stat2, Lat, Dpp7, Tsc22d4,
Ncln, Nkg7, Gmfg, Gga3, Wdr12, Pgls, Trex1, Sf3b2, Gstp1, Dnajc15, Eif2s1, Cxcl12, Anapc15, Slpi, Bacc1, Cisd3, Lyl1, Htra1, Eif3h, Npc2, Fxyd2, Rpl39, Dync1li2, Ypel3, Plac8,
Fermt3, Erp29, Cc2d1b, Cd5, Gpsm3, Rexo2, S100a9, Zfp414, Trappc6a, Icam2, Sdf2l1, Mrps24, Cotl1, Osgep, Eif3g, Sdhb, Nme2, Yrdc, Gle1, Atg16l1, Tor1aip1, Dennd4b, Git2, Kdm5b, Mtarc2,
Pik3cd, Septin9, Churc1, Shank3, Rhog, Zc3h10, Wipf1, Hspa8, Adam15, Cuta, Acly, Ptp4a3, Tcof1, Sptlc1, Ripk3, Usp3, Ppie, Txnip, Cxxc5, Thap3, Aif1, Arl5c, Traf3ip3, Rpl6, Tmem51,
Mif, Baz1b, Tln1, Psmc4, Gstt3, ARD1, Ip6k1, Zdhhc16, Psme2, Lamp1, RT1-DMb, Nudt16l1, Jak3, Sae1, Cln6, Rassf4, Add3, Fcna, Akr1a1, Ntmt1
